# CPC006 PC3 24H-BRD-K12184916-0.63

Organism: Homo sapiens
Source: Enrichr library LINCS L1000 Chem Pert
Set type: genes differentially expressed after treatment with a drug or compound
Resource: https://clue.io/

Up-regulated or higher (127):
- CRYZ (crystallin zeta)
- NVL (nuclear VCP like)
- INTS3 (integrator complex subunit 3)
- HSPA1L (heat shock protein family A (Hsp70) member 1 like)
- TP53 (tumor protein p53)
- CAPN1 (calpain 1)
- CEP104 (centrosomal protein 104)
- POU5F1P4 (POU class 5 homeobox 1 pseudogene 4)
- AFF1 (ALF transcription elongation factor 1)
- ABCF2 (ATP binding cassette subfamily F member 2)
- DDR2 (discoidin domain receptor tyrosine kinase 2)
- CDH2 (cadherin 2)
- BTN3A2 (butyrophilin subfamily 3 member A2)
- CCL5 (C-C motif chemokine ligand 5)
- SCCPDH (saccharopine dehydrogenase (putative))
- ARGLU1 (arginine and glutamate rich 1)
- ASCC3 (activating signal cointegrator 1 complex subunit 3)
- GPER1 (G protein-coupled estrogen receptor 1)
- ABR (ABR activator of RhoGEF and GTPase)
- FUS (FUS DNA/RNA binding protein)
- KCNJ16 (potassium inwardly rectifying channel subfamily J member 16)
- EYA2 (EYA transcriptional coactivator and phosphatase 2)
- MS4A12 (membrane spanning 4-domains A12)
- JPT2 (Jupiter microtubule associated homolog 2)
- GTPBP1 (GTP binding protein 1)
- RSU1 (Ras suppressor protein 1)
- MARS1 (methionyl-tRNA synthetase 1)
- NPHP4 (nephrocystin 4)
- RAE1 (ribonucleic acid export 1)
- ALG12 (ALG12 alpha-1,6-mannosyltransferase)
- RPL28 (ribosomal protein L28)
- LEPR (leptin receptor)
- GRIN1 (glutamate ionotropic receptor NMDA type subunit 1)
- RHO (rhodopsin)
- KIF2C (kinesin family member 2C)
- ETV2 (ETS variant transcription factor 2)
- GCLC (glutamate-cysteine ligase catalytic subunit)
- COPS2 (COP9 signalosome subunit 2)
- GREM2 (gremlin 2, DAN family BMP antagonist)
- ASCL3 (achaete-scute family bHLH transcription factor 3)
- JAG2 (jagged canonical Notch ligand 2)
- SKP1 (S-phase kinase associated protein 1)
- DBH (dopamine beta-hydroxylase)
- ATP11A (ATPase phospholipid transporting 11A)
- H2BC8 (H2B clustered histone 8)
- DNM1L (dynamin 1L)
- TCTA (T cell leukemia translocation altered)
- EXD3 (exonuclease 3'-5' domain containing 3)
- CLIP1 (CAP-Gly domain containing linker protein 1)
- HUS1 (HUS1 checkpoint clamp component)
- CAV2 (caveolin 2)
- TAF1D (TATA-box binding protein associated factor, RNA polymerase I subunit D)
- APOBR (apolipoprotein B receptor)
- FUBP1 (far upstream element binding protein 1)
- CRH (corticotropin releasing hormone)
- GART (phosphoribosylglycinamide formyltransferase, phosphoribosylglycinamide synthetase, phosphoribosylaminoimidazole synthetase)
- GTF2H2B (general transcription factor IIH subunit 2B (pseudogene))
- CAPN10 (calpain 10)
- NRG1 (neuregulin 1)
- APOF (apolipoprotein F)
- CGREF1 (cell growth regulator with EF-hand domain 1)
- TAF1A (TATA-box binding protein associated factor, RNA polymerase I subunit A)
- PNP (purine nucleoside phosphorylase)
- NSUN5 (NOP2/Sun RNA methyltransferase 5)
- CEBPD (CCAAT enhancer binding protein delta)
- CCND2 (cyclin D2)
- H3C3 (H3 clustered histone 3)
- CASP6 (caspase 6)
- ARHGEF17 (Rho guanine nucleotide exchange factor 17)
- CASP10 (caspase 10)
- PRAF2 (PRA1 domain family member 2)
- QKI (QKI, KH domain containing RNA binding)
- ALOX5AP (arachidonate 5-lipoxygenase activating protein)
- RTN3 (reticulon 3)
- KLHL9 (kelch like family member 9)
- SLC27A3 (solute carrier family 27 member 3)
- DST (dystonin)
- LMO4 (LIM domain only 4)
- GRIK1 (glutamate ionotropic receptor kainate type subunit 1)
- PROM1 (prominin 1)
- LINC03124 (long independently transcribed non-coding RNA 3124)
- DUSP22 (dual specificity phosphatase 22)
- EHMT1 (euchromatic histone lysine methyltransferase 1)
- IFNGR1 (interferon gamma receptor 1)
- AMACR (alpha-methylacyl-CoA racemase)
- ATP2C1 (ATPase secretory pathway Ca2+ transporting 1)
- BTF3P11 (basic transcription factor 3 pseudogene 11)
- GUF1 (GTP binding elongation factor GUF1)
- COMMD4 (COMM domain containing 4)
- EI24 (EI24 autophagy associated transmembrane protein)
- AKAP13 (A-kinase anchoring protein 13)
- ANKRD2 (ankyrin repeat domain 2)
- GCG (glucagon)
- EDA (ectodysplasin A)
- AGPAT1 (1-acylglycerol-3-phosphate O-acyltransferase 1)
- ARID1A (AT-rich interaction domain 1A)
- ADM (adrenomedullin)
- NFATC4 (nuclear factor of activated T cells 4)
- PSMB5 (proteasome 20S subunit beta 5)
- NRIP3 (nuclear receptor interacting protein 3)
- RELB (RELB proto-oncogene, NF-kB subunit)
- MAP2K5 (mitogen-activated protein kinase kinase 5)
- DNAH3 (dynein axonemal heavy chain 3)
- AMHR2 (anti-Mullerian hormone receptor type 2)
- DCAF6 (DDB1 and CUL4 associated factor 6)
- IL22RA1 (interleukin 22 receptor subunit alpha 1)
- ELOVL6 (ELOVL fatty acid elongase 6)
- CTNNAL1 (catenin alpha like 1)
- TCP11L1 (t-complex 11 like 1)
- GTF2F1 (general transcription factor IIF subunit 1)
- KIAA0753 (KIAA0753)
- HOXD1 (homeobox D1)
- PRDM14 (PR/SET domain 14)
- FASTKD2 (FASTK mitochondrial RNA regulator 2)
- DENR (density regulated re-initiation and release factor)
- CD47 (CD47 molecule)
- ALDH4A1 (aldehyde dehydrogenase 4 family member A1)
- ITGB5 (integrin subunit beta 5)
- HSPB1 (heat shock protein family B (small) member 1)
- NOS3 (nitric oxide synthase 3)
- RAD50 (RAD50 double strand break repair protein)
- AKT3 (AKT serine/threonine kinase 3)
- ART3 (ADP-ribosyltransferase 3 (inactive))
- AGK (acylglycerol kinase)
- BHLHE40 (basic helix-loop-helix family member e40)
- ENTREP3 (endosomal transmembrane epsin interactor 3)
- TAX1BP1 (Tax1 binding protein 1)

Down-regulated or lower (138):
- DTNB (dystrobrevin beta)
- PAFAH1B1 (platelet activating factor acetylhydrolase 1b regulatory subunit 1)
- DCAKD (dephospho-CoA kinase domain containing)
- PTK2 (protein tyrosine kinase 2)
- C19orf53 (chromosome 19 open reading frame 53)
- FKBP15 (FKBP prolyl isomerase family member 15)
- H2AC4 (H2A clustered histone 4)
- ERAL1 (Era like 12S mitochondrial rRNA chaperone 1)
- ATP6V1D (ATPase H+ transporting V1 subunit D)
- CCNF (cyclin F)
- PAFAH1B3 (platelet activating factor acetylhydrolase 1b catalytic subunit 3)
- H2AC6 (H2A clustered histone 6)
- GOLGA7 (golgin A7)
- CHRM2 (cholinergic receptor muscarinic 2)
- MSH6 (mutS homolog 6)
- SMC4 (structural maintenance of chromosomes 4)
- GABRG2 (gamma-aminobutyric acid type A receptor subunit gamma2)
- DDB2 (damage specific DNA binding protein 2)
- APC2 (APC regulator of Wnt signaling pathway 2)
- GMIP (GEM interacting protein)
- BEND5 (BEN domain containing 5)
- AKAP17A (A-kinase anchoring protein 17A)
- HOXC4 (homeobox C4)
- EED (embryonic ectoderm development)
- CLSTN1 (calsyntenin 1)
- DNAH9 (dynein axonemal heavy chain 9)
- ACYP2 (acylphosphatase 2)
- GGTLC2 (gamma-glutamyltransferase light chain 2)
- ARFIP1 (ARF interacting protein 1)
- TIMM9 (translocase of inner mitochondrial membrane 9)
- DEGS1 (delta 4-desaturase, sphingolipid 1)
- CSRP2 (cysteine and glycine rich protein 2)
- CAPZA2 (capping actin protein of muscle Z-line subunit alpha 2)
- PAICS (phosphoribosylaminoimidazole carboxylase and phosphoribosylaminoimidazolesuccinocarboxamide synthase)
- TMEM258 (transmembrane protein 258)
- IKBKE (inhibitor of nuclear factor kappa B kinase subunit epsilon)
- CSRNP2 (cysteine and serine rich nuclear protein 2)
- GFI1B (growth factor independent 1B transcriptional repressor)
- NENF (neudesin neurotrophic factor)
- CLINT1 (clathrin interactor 1)
- ANXA5 (annexin A5)
- ACTR5 (actin related protein 5)
- SCRN1 (secernin 1)
- EIF3H (eukaryotic translation initiation factor 3 subunit H)
- B4GALT4 (beta-1,4-galactosyltransferase 4)
- COASY (Coenzyme A synthase)
- BBS4 (Bardet-Biedl syndrome 4)
- CREBBP (CREB binding lysine acetyltransferase)
- FGF2 (fibroblast growth factor 2)
- AKR7A2 (aldo-keto reductase family 7 member A2)
- EXOSC4 (exosome component 4)
- GUCY1A2 (guanylate cyclase 1 soluble subunit alpha 2)
- ADCK2 (aarF domain containing kinase 2)
- GAPDH (glyceraldehyde-3-phosphate dehydrogenase)
- DPP6 (dipeptidyl peptidase like 6)
- ASNS (asparagine synthetase (glutamine-hydrolyzing))
- ATP6V1A (ATPase H+ transporting V1 subunit A)
- AURKA (aurora kinase A)
- GABPB1 (GA binding protein transcription factor subunit beta 1)
- GFRA2 (GDNF family receptor alpha 2)
- STAT5B (signal transducer and activator of transcription 5B)
- ARL1 (ARF like GTPase 1)
- GMNN (geminin DNA replication inhibitor)
- EXOSC2 (exosome component 2)
- FGF18 (fibroblast growth factor 18)
- USP7 (ubiquitin specific peptidase 7)
- ASB8 (ankyrin repeat and SOCS box containing 8)
- PTPRC (protein tyrosine phosphatase receptor type C)
- CASK (calcium/calmodulin dependent serine protein kinase)
- JUN (Jun proto-oncogene, AP-1 transcription factor subunit)
- ALDOB (aldolase, fructose-bisphosphate B)
- DEPDC5 (DEP domain containing 5, GATOR1 subcomplex subunit)
- ARAP3 (ArfGAP with RhoGAP domain, ankyrin repeat and PH domain 3)
- SACK1E (scaffolding CK1 anchoring protein E)
- ANKHD1 (ankyrin repeat and KH domain containing 1)
- HEBP1 (heme binding protein 1)
- DFFB (DNA fragmentation factor subunit beta)
- FXYD3 (FXYD domain containing ion transport regulator 3)
- NRAS (NRAS proto-oncogene, GTPase)
- C6orf62 (chromosome 6 open reading frame 62)
- MBTPS1 (membrane bound transcription factor peptidase, site 1)
- AGFG2 (ArfGAP with FG repeats 2)
- FPGT (fucose-1-phosphate guanylyltransferase)
- CDH18 (cadherin 18)
- ADRB2 (adrenoceptor beta 2)
- HLA-B (major histocompatibility complex, class I, B)
- COX5B (cytochrome c oxidase subunit 5B)
- GPX7 (glutathione peroxidase 7)
- FOLH1 (folate hydrolase 1)
- ALOX12 (arachidonate 12-lipoxygenase, 12S type)
- ASS1 (argininosuccinate synthase 1)
- CDK17 (cyclin dependent kinase 17)
- LAGE3 (L antigen family member 3)
- CHAF1B (chromatin assembly factor 1 subunit B)
- ABHD11 (abhydrolase domain containing 11)
- TOR1A (torsin family 1 member A)
- ZNF443 (zinc finger protein 443)
- SINHCAF (SIN3-HDAC complex associated factor)
- ATG4B (autophagy related 4B cysteine peptidase)
- MAB21L4 (mab-21 like 4)
- APOOL (apolipoprotein O like)
- FLJ11292
- NCK2 (NCK adaptor protein 2)
- GDF10 (growth differentiation factor 10)
- CD86 (CD86 molecule)
- NOTCH1 (notch receptor 1)
- CNIH1 (cornichon family member 1)
- GPC4 (glypican 4)
- HFE (homeostatic iron regulator)
- CHPF2 (chondroitin polymerizing factor 2)
- CFLAR (CASP8 and FADD like apoptosis regulator)
- ADAM3A (ADAM metallopeptidase domain 3A (pseudogene))
- PPP1R13B (protein phosphatase 1 regulatory subunit 13B)
- COLGALT2 (collagen beta(1-O)galactosyltransferase 2)
- CDC16 (cell division cycle 16)
- ADAM5 (ADAM metallopeptidase domain 5 (pseudogene))
- AMD1 (adenosylmethionine decarboxylase 1)
- ALAD (aminolevulinate dehydratase)
- CALML4 (calmodulin like 4)
- ADH5 (alcohol dehydrogenase 5 (class III), chi polypeptide)
- BDH2 (3-hydroxybutyrate dehydrogenase 2)
- CROCC (ciliary rootlet coiled-coil, rootletin)
- CETP (cholesteryl ester transfer protein)
- TENT4A (terminal nucleotidyltransferase 4A)
- ANKLE2 (ankyrin repeat and LEM domain containing 2)
- BCL6 (BCL6 transcription repressor)
- GRN (granulin precursor)
- EIF4EBP1 (eukaryotic translation initiation factor 4E binding protein 1)
- ALOX12B (arachidonate 12-lipoxygenase, 12R type)
- CDK1 (cyclin dependent kinase 1)
- SNCA (synuclein alpha)
- CNOT2 (CCR4-NOT transcription complex subunit 2)
- BCL2L1 (BCL2 like 1)
- GPER1 (G protein-coupled estrogen receptor 1)
- AMH (anti-Mullerian hormone)
- HMGCS1 (3-hydroxy-3-methylglutaryl-CoA synthase 1)
- ASB4 (ankyrin repeat and SOCS box containing 4)
- GRID2 (glutamate ionotropic receptor delta type subunit 2)
